# BF-00-PE90_0.1uM

Organism: Homo sapiens
Source: Harmonizome dataset NIBR DRUG-seq U2OS MoA Box Gene Expression Profiles
Set type: drug perturbation
Association: gene-drug perturbation associations by differential expression of gene following drug perturbation
Measurement: gene expression by RNA-seq

Dose=0.1uM, Cambridge id 5572089, Potassium Channel Activators; ABCG2) Inhibitors;Breast Cancer-Resistant Protein (BCRP targeting ABCG2 (Novartis, 870301)

Increased expression (238):
COX8A, SNRPB, TSPO, RPS27, RHOG, ROMO1, GSDMD, HMGA1, KRT17, RPL18, BOP1, SYNGR1, NDUFB10, RPS14, TMEM258, MTLN, HSD17B10, RPL18A, NDUFA9, TIMP1, PHPT1, ATOX1, NDUFA3, MPG, MVP,
UBB, RPL41, COX5B, SHISA5, FKBP2, SCAND1, RPS15, VPS28, C19orf33, POLR2E, RPL38, LOC112694756, RPS19, FES, MCRIP1, ZNRD2, BCL7C, S100A6, SNX8, MZT2B, PTOV1, RPL35A, EIF5AL1, GADD45GIP1, TIMM17B,
APEH, SSNA1, MICOS13, HDGF, LAGE3, COX6B1, RPLP1, CCNI, LGALS1, SLC52A2, NAA38, SSR4, RPL36, LAMTOR1, RPL37A, TPM2, BLVRB, NTMT1, RABAC1, ZMAT5, GUK1, OST4, SDC4, ARL2, EIF3G,
RPS5, MGST2, ASAH1, MRPL14, MFAP2, RPLP2, MFSD2B, SPANXB1, PAFAH1B3, HSPB1, POLD2, COMMD4, WRAP53, TUFM, PRDX2, CIB1, FAAP20, UPF3A, TBCB, RPS29, KCNN4, CST3, RPL28, NDUFA11, HYAL2,
DOK7, UBC, TMEM205, NDUFA13, DNLZ, SLC3A2, IFITM3, SLC22A17, DDX39A, HSPA4, P4HB, LAMTOR4, RPS21, MYDGF, POLR2L, TMEM109, AIFM2, SIGMAR1, ISG15, RIPOR1, SEC61A1, ADRM1, S100A2, NDUFB7, BOK,
YIF1B, NF2, DTYMK, FUOM, AP2S1, XRCC1, EGFL7, TMEM9, MT1E, AXL, A1BG, UQCR11, SNRPD2, NUDT22, MAPKAPK2, SELENOM, PEX14, PCOLCE, BCAR1, TNFRSF12A, PDLIM4, C1QL1, PSMC3, PRDX5, ZNF593,
S100A9, ERGIC3, PSMB6, MLF2, LMNA, CCND3, PIK3R1, EXOSC4, WDR46, EFEMP2, HHATL, SCO2, KEAP1, R3HCC1, PASD1, TRAP1, PLXNB2, MDH1, RUNX1, NOP16, CDC37, YDJC, PFDN6, ASL, UBXN1,
PKMYT1, TSPAN17, UBE2C, RNASEH1, PYCR1, TUBB, ISOC2, DNPH1, NDUFC2, PELP1, RER1, OBSL1, HSPBP1, PLEC, NDUFS7, MEA1, IRF3, RNASEH2C, CPTP, MAP7D1, IMPDH2, STK11IP, LSM7, MYL9, MRPL40,
PRPF8, ORAI1, ELOB, TKT, SLX1B, CLIC1, NHP2, TXNRD2, SLC39A3, CISD3, FIBCD1, PSME2, RBM38, PAXX, KLHDC3, POLDIP3, POLR2I, LDLRAP1, FADS2, LINC02762, RNASEK, FAU, OLFML3, DPM3, CLPTM1,
GALE, MRPL23, CORO7-PAM16, ASPSCR1, CADM4, NDUFV3, CALR, NIBAN2, CNFN, BCL2L12, KRT34, YIF1A, C12orf57

Decreased expression (252):
LRRC37B NFKBIA EEF1A1 EI24 SAV1 COA4 TMPO RPL11 RPS4X TPM1 TPT1 PCLAF RBPJ RXYLT1 COX7A2L ANLN CAP1 RAB5IF WTAP RPL5 CLPTM1L FSTL1 MFAP1 SLC25A13 VAMP1
RCN1 VPS4B ALDH9A1 SPG21 TUBB6 RRM2 UBAP2 PRAME CETN2 PGK1 RPL3 RPL6 GTF3A TARDBP UBE2E3 CNBP TAF11 YBX3 FAM120B GNPTAB EIF4G2 C17orf58 ZWILCH CIAO2A RPS8
EIF1 MRFAP1 RAB22A TMSB4X BNIP2 SIN3A RPS6KB1 VTA1 ATXN10 NXPH4 LDHB RNF115 CCDC34 FTH1 RPL4 YBX1 PABPC4 RNF11 RPL23 VAPA RHOA ARL6IP1 ZSCAN29 CCNL2 MEPCE
GPBP1 PPIC ATF6 CISD1 EXOC5 SHQ1 PURB NSMCE3 NDN RAN USP48 MPLKIP RPS23 VDAC2 DCAF12 FYTTD1 MAGEA4 GINS1 DUSP12 PUM2 PIF1 SND1 DDX5 UBE2V2 VMP1
CHMP4B SREK1 CBX3 DAND5 MED13 TSPYL5 ALG2 C1orf174 RTRAF BMP4 TIMM9 RPL17-C18orf32 ATP6V1E1 CDKN2C GLRX5 ZBTB35 ACKR3 CYTH3 VOPP1 MIGA2 EIF3L GOLGA4 SRSF9 SLBP CCNA2
MAEA HENMT1 SAMD8 MTHFD2 TPGS2 MAGEA1 RPL32 CTR9 OLA1 RAB40B JTB HDGFL3 TOR1B EIF3I DUT SRP14 TAF9 HRNR IER5 PFN2 CDPF1 MRPS10 RPL9 KMT5B DDHD2
GIT2 ZNF239 MED8 SLC38A2 RNF20 HUS1 GFM2 NAP1L1 GNAS SPPL2A KLHL12 DKC1 TAF13 TMEM106B GOLGA7 PRCC RPS3A ABHD10 CENPF ZFP91 HERPUD1 AGPAT5 MATR3 CTCF SARAF
E2F6 COA1 TERF2IP NCBP2AS2 TVP23C-CDRT4 AHI1 LSM5 RRP1B CYCS PSAT1 CYB5A RNF10 QRICH1 PSTPIP2 BMP5 CMAS MAGEA3 PSD3 ERCC3 PRDX3 CLTC CDC6 HUWE1 FRMD5 SRSF2
ATRX YTHDF1 IKBIP SMARCAL1 WRNIP1 RPL15 ADNP ERBIN POTEF NSUN2 PPP1CC OGA APBB2 CCT6A VAMP7 GGA3 CTNNA1 RPS20 SNX12 RPL7 FKBP1C ZNF770 SMYD2 CALM2 HNRNPUL1
SRSF3 RAB18 JPT2 ARID1A VPS26A BOD1 RHOBTB3 MCM3 GTF3C6 MACF1 RBM22 RETREG3 MARCKSL1 RBM12 TYMS DERA PRIM2 PLAA SBDS CMIP OXCT1 PHLDB2 RPS12 BRD7 MAGEF1
PAIP1 SBF2

Link: https://pubchem.ncbi.nlm.nih.gov/compound/870301
